# GSE210580_3_v_6_rag2_mouse

Organism: Mus musculus (genes given as human orthologs)
Source: Harmonizome dataset RummaGEO Gene Perturbation Signatures
Set type: gene perturbation
Association: gene-gene perturbation associations by differential expression of genes across RNA-seq samples from NCBI GEO
Measurement: gene expression by RNA-seq

oligodendrocyte control pair cerebral cortex rag2 sex vs opc ko pair cerebral cortex rag2 / sex male (RummaGEO, )

Increased expression (260):
ABHD2, ABTB2, ACE2, ADCYAP1R1, ADGRL3, ALCAM, AMPD3, ANO2, ANXA6, APOE, AQP5, ARHGAP31, ARHGEF40, ARMH4, ARVCF, ASIC1, ASTN1, ATP10A, B3GAT2, BCAN, BCAT1, BCL11B, BCL6B, BMP6, BMP7,
BRINP3, C16orf89, CACNG4, CALCRL, CAND2, CAPNS2, CASKIN2, CCDC134, CCDC69, CCNQ, CD248, CD70, CDH13, CDO1, CHADL, CHIC2, CHL1, CHRNA4, CHST11, CHST5, CIMAP1D, CKAP2L, CKB, CNTN1, COL11A2,
CREB3L3, CRISPLD2, CSPG4, CSPG5, CXADR, DAG1, DENND2A, DNAH11, DNAH6, DNER, DPYSL3, DSCAM, EDAR, EDN3, EDNRB, EGFL7, EGFL8, EHD3, EMID1, EPAS1, FABP7, FADS2, FAM181A, FAM181B, FARP1,
FAT4, FBN1, FCHSD2, FGFRL1, FRMD7, GALNT3, GFRA1, GM2A, GPC5, GPLD1, GPR19, GPR37L1, GPT2, GRIN3A, GSTT1, GUCY2F, HAPLN3, HCAR1, HELZ2, HEY1, HSF2, IGSF10, IGSF21, IL17RD, INMT,
IRAG1, ITGA8, ITGAV, ITIH5, ITM2C, JAM2, KCNIP3, KIAA1549, KLHL13, KLHL32, LHFPL3, LORICRIN, LRP1, LRP3, LRP5, LRRN2, LRRN3, LRTM2, LSAMP, LUM, MAGED1, MAGED2, MB21D2, MC4R, MEGF11,
MEX3A, MFSD2A, MMD2, MRO, MSI1, MTSS2, MYADM, MYO10, NCAN, NELFA, NEU4, NHSL1, NLGN1, NLGN2, NLGN3, NNAT, NOS2, NOSTRIN, NOTCH1, NR4A1, NRXN2, NTN1, NTRK2, NXPH1, OPRL1,
PCDH18, PCDH20, PCDHB14, PCDHGC3, PDGFD, PDGFRA, PEMT, PERP, PID1, PKMYT1, PLEKHD1, PLPPR1, PLPPR5, PMEL, PODXL2, POGZ, PPFIBP1, PROKR1, PRSS50, PTGFRN, PTPN14, PTPRS, PTPRZ1, RAB38, RAMP1,
RAP1GAP, RASA2, RCN1, REEP2, REV3L, RGCC, RHCG, RIPPLY2, RNF180, ROBO1, ROR2, S100A3, SALL3, SDC2, SDC3, SDSL, SEMA5B, SERPINE2, SGCD, SH3BP4, SHC4, SHH, SHISA7, SLC12A4, SLC16A12,
SLC1A1, SLC1A4, SLC22A17, SLC35F1, SLC38A3, SLC3A2, SLC41A2, SLC5A7, SLC6A1, SLC6A13, SLC6A3, SMOC1, SNX22, SOX18, SP5, SPDL1, SPON1, STK32A, SULF2, SUSD5, SYNE2, TAFA4, TCIM, TEDC1, TGFB2,
TIMP4, TMEM100, TMEM132B, TMEM179, TMEM255A, TMEM273, TMEM40, TNFRSF19, TNR, TP63, TRIM62, TRIM67, TSPAN13, TSPAN7, TUB, UGDH, UPP1, USP24, USP27X, VAT1L, VCAN, VEGFA, VIPR2, VSTM2A, VSTM2B,
VXN, WFDC1, WNT7A, WNT7B, XYLT1, ZDHHC2, ZEB1, ZNF521, ZNF660, ZSWIM7

Decreased expression (337):
GMFB, LLGL1, APLP1, EEF1B2, NHSL2, S1PR5, EML1, ST6GALNAC3, DYNLL2, SEZ6L2, DYNC1LI2, OPALIN, ACAP2, SPTBN1, COX7A2L, PTPRD, PEA15, RHOG, FMN1, SMCO3, PIGA, ANKRD40, MAP7D1, PCDH9, EPB41L3,
RPS3A, FRMD4B, POGK, MAPK3, RAPGEF4, PRR35, EFNB3, ANKIB1, PRICKLE1, TYRO3, JPH4, STMN1, SLAIN1, NKAIN2, SH3GLB1, PLEKHB1, CDK18, CLIC4, PPP2R2C, TUBB4A, TTLL10, BCL2L1, MTUS1, CLIP3, RETREG1,
TMEM278, PAK5, KIF21A, ANO4, RPL31, TEX2, MAP4K4, RPS23, RCBTB1, PTPN11, SPOCK3, EEF1A1, PLS1, PKD2L1, EFHD1, TMEFF2, TMOD1, TMCC3, SBF1, KLHL4, EPS15, MYRF, MBNL2, ADAMTS4, KIF1A,
ARID1A, RCAN2, GAMT, RPL38, FAM53B, SMARCC2, KIAA1217, DPY19L1, WIPI1, ZNF106, EID1, TP53INP2, DENND5A, KIF5C, ADI1, DOCK5, HNRNPUL2, KIF13B, PDE8A, SNX6, ERMN, CCNI, KCNA6, PLXDC2, CRYAB,
ANK3, RPL3, YWHAQ, BCAS1, COX6A1, TBC1D9B, GAS7, DIXDC1, KNDC1, RPL30, AGPAT4, RPL14, SH3GL3, TTLL7, CDC42BPA, KLC1, RAB11FIP4, FOXN3, RPL21, DNM3, SHISA4, LGI3, MAG, NUDT14, SHTN1,
IL33, NBAS, RHOU, PLEKHA1, APC, ZFP91, ZNF706, ABLIM2, TDO2, MRTFA, PPP1R14A, SLC44A1, OXSR1, USP48, TPPP3, SEPTIN4, KIF5B, RPS25, AGAP1, DIP2B, RNF130, GPRC5B, SVIP, DBNDD2, PDLIM2,
TMEM151A, GNA12, HIPK2, EDIL3, DST, ATP1B3, ELOVL7, IQSEC1, APBB2, GPM6B, ARAP2, PRR5L, OXR1, TSPAN2, AKTIP, CENPB, PRKACB, STMN4, KIF1C-AS1, CNP, SV2A, CCP110, RPL23A, CDK19, ST18,
SLC48A1, EVI2A, DCTN1, PTGDS, ACOT7, PLCL1, FA2H, APOD, DPYSL2, RPS27A, WNK1, UGT8, ARHGEF10, PRDM8, ADAMTS18, LY6G6F, KLHL2, RTN4, SYNJ2, FRMD5, ELAVL3, PLP1, PRR18, NFASC, RAP1A,
GNAI1, SLC24A2, CLMN, PAK1, MAP1A, MOG, MYO18A, TNNI1, SETD3, SLC16A7, SNX30, PEX5L, MAP4, QDPR, RPSA, LPAR1, HIVEP3, ZDHHC9, ATG4C, PLEKHH1, ACSL1, EIF4B, GPR37, ANLN, MOBP,
CLDN11, CA2, DIP2A, TRPT1, APBB1, SYTL2, IFTAP, SRCIN1, FBXO32, RPS3, ANKUB1, SPOP, MICALL1, ZEB2, PDE4B, MAP6D1, PHLPP1, FRMD4A, MTURN, RPS6, TRIM2, PPP1R16B, TMEM98, PKP4, RPS29,
RPS24, RPL37A, RASGRP3, FKBP1A, MYO9A, ZNF536, KCNA1, XAF1, CPD, SAMD4A, TRH, NRBP2, TPPP, MAST3, DLG1, MAST4, RPL9, STK39, ABCA2, GSN, CSRP1, ASPA, TRAK2, TPD52, ARHGAP23,
MZB1, TMOD2, JAKMIP3, USP30, PACS2, DESI1, BNIP3L, TCF20, BIN1, ENPP2, PHACTR1, FTH1, NUDT4, PIP4K2A, SECISBP2L, TMEM63A, AGTPBP1, FNBP1, KIF1B, TULP4, SORT1, GPX4, APP, HID1, NDRG1,
LPGAT1, LRRC8B, LTF, ENDOD1, CARHSP1, MAPK8IP1, EML2, TMBIM1, GATM, OSBPL1A, LAP3, MYO1D, APBA1, TTYH2, DUSP10, OTUD7B, ELAPOR2, ERBIN, KIF5A, RAP1GDS1, RNF13, CA14, CYTH1, NUDT3, CLASP2,
RNASEK, MAP7, SPOCK1, RPS17, ATP8A1, CNTN2, STRN, SLC8A1, RNF7, DUSP3, TPRN, ITGB4

Study: GSE210580
Link: https://rummageo.com/term-search?q=GSE210580
